Organism: Homo sapiens
Source: Enrichr library LINCS L1000 Chem Pert
Set type: genes differentially expressed after treatment with a drug or compound
Resource: https://clue.io/

Up-regulated or higher (32):
- CADM1 (cell adhesion molecule 1)
- CDKN1B (cyclin dependent kinase inhibitor 1B)
- CEBPD (CCAAT enhancer binding protein delta)
- CLEC2B (C-type lectin domain family 2 member B)
- CLPX (caseinolytic mitochondrial matrix peptidase chaperone subunit X)
- DEPP1 (DEPP autophagy regulator 1)
- EGR1 (early growth response 1)
- ERBB3 (erb-b2 receptor tyrosine kinase 3)
- ERBB4 (erb-b2 receptor tyrosine kinase 4)
- FABP4 (fatty acid binding protein 4)
- HBP1 (HMG-box transcription factor 1)
- HIPK1 (homeodomain interacting protein kinase 1)
- HSD17B11 (hydroxysteroid 17-beta dehydrogenase 11)
- INHBB (inhibin subunit beta B)
- INSIG1 (insulin induced gene 1)
- IRS2 (insulin receptor substrate 2)
- KLF9 (KLF transcription factor 9)
- MAFF (MAF bZIP transcription factor F)
- MMD (monocyte to macrophage differentiation associated)
- MX2 (MX dynamin like GTPase 2)
- NMU (neuromedin U)
- PDGFRA (platelet derived growth factor receptor alpha)
- PECR (peroxisomal trans-2-enoyl-CoA reductase)
- PIM1 (Pim-1 proto-oncogene, serine/threonine kinase)
- PIP (prolactin induced protein)
- RCBTB2 (RCC1 and BTB domain containing protein 2)
- RGS16 (regulator of G protein signaling 16)
- SCGB2A2 (secretoglobin family 2A member 2)
- SLC5A3 (solute carrier family 5 member 3)
- TNFRSF21 (TNF receptor superfamily member 21)
- TNFSF10 (TNF superfamily member 10)
- WWTR1 (WW domain containing transcription regulator 1)

Down-regulated or lower (15):
ADGRG1, CALB1, CDC25A, CYP1B1, DKK1, FAM30A, FRZB, KRT81, LTF, PCP4, POSTN, PRKCB, RARRES1, SLC15A2, SRSF7

Set: LJP006 BT20 3H-MK-2206-10
